Gene set: HVCN1
Species: Homo sapiens
Database: Harmonizome dataset LINCS L1000 CMAP CRISPR Knockout Consensus Signatures
Description: hydrogen voltage gated channel 1. This gene encodes a voltage-gated protein channel protein expressed more highly in certain cells of the immune system. Phagocytic cells produce superoxide anions which require this channel protein, and in B cells this same process facilitates antibody production. This same channel protein, however, can also regulate functions in other cells including spermatozoa. Multiple transcript variants encoding different isoforms have been found for this gene. [provided by RefSeq, Jan 2012] (NCBI Entrez Gene Database, 84329)
Link: https://ncbi.nlm.nih.gov/gene/84329
Set type: gene perturbation
Association: gene-gene associations by differential expression of gene A following perturbation of gene B
Measurement: gene expression by L1000 assay

Increased expression (250):
DLK1, SSBP2, DNAJA3, WDR7, ARID4A, LYZ, TMEM100, COL3A1, PRDX2, ADAT1, HBB, CEACAM5, RAD23B, HS2ST1, DPYSL3, COL1A2, IL13RA2, REEP1, HOPX, KIF20A, NFATC3, KANK2, C7, TLE4, PBX1,
TMSB15A, MBOAT7, FGF13, CPE, GANAB, SPARCL1, NID1, NEFH, PGD, GSTA4, IGFBP5, LARS1, SPARC, SELENOP, CCNA2, CCT5, FBXO21, CYTH1, SEPTIN6, DIRAS3, NPY, GNA11, PBX3, SERPINB3, SERPINB4,
RPS4Y1, ITM2A, MSMO1, ADGRL2, PTBP1, WASHC4, GPC3, DPYD, SOBP, RERE, SMC1A, GPSM2, FHL1, ITGA6, LMAN1, HACD3, RET, DLGAP5, SRP72, ANOS1, CYTL1, IFRD2, DMD, MEN1, NUSAP1,
CSRP3, PRIM1, SCAMP1, MDH1, SPRY1, SORL1, PHACTR4, SOX11, DENND4C, SLC22A4, SRP9, TIA1, CHD9, RNF167, CPS1, ST6GALNAC5, LAPTM4B, DLST, CX3CL1, PRMT1, NBPF10, CETN2, MCM2, GSTT1, LAPTM5,
IMPA2, UQCRC2, PLA2G2A, SRSF1, VWF, APLP2, PRPF19, KIF1B, ASAP1, KIF14, GOLM1, AMD1, LMNB1, GLTP, ASPM, LANCL1, TRMT5, NCAM1, RNF138, CACNA2D2, COL15A1, KRT1, RBMX, MAN2A1, MCM6,
COG7, NFIC, ACAA2, CCNB1IP1, PTPRN2, FOXF1, SKIC8, PDE3B, PIP4K2B, HIRA, B3GNT1, CDC14B, SPTSSA, FKBP10, ALDOC, RPN2, IARS2, PDIA3, EPHB2, DCLK1, CD52, MTHFD1, RANBP1, ASF1A, ASH2L,
SF3B3, SPTLC1, CTBP1, ADPRM, SUB1, EIF4G1, EGLN3, CDS1, MEX3D, NCAPG2, DHFR, A2M, TFDP1, SORD, ACTB, TRIM14, NBEA, TERF2, ACYP1, MMP2, TNFSF13B, MPPED2, FTO, PKIA, GET1,
PER3, TSPYL5, ASF1B, DCK, PSD3, APEX1, ATP5MC3, YWHAB, AURKB, GNAS, OLFM1, KCNK3, CS, OIP5, LRIG1, HELLS, TAF9B, PCYOX1L, BCL11B, NR5A1, RPA3, NUP43, RNASEH2A, RPRD1A, CBFB,
EPAS1, OSMR, CEACAM6, WDR82, SPINK5, LDLRAP1, DHTKD1, DIO2, LEF1, NUCKS1, SLIT2, TCF4, KIF15, ADCY3, HPF1, GIMAP5, HMGB1, MAPK1, ATP6V1D, COMMD10, MARCHF7, ATRX, PLBD1, TMEM230, SET,
LIG1, COL6A1, SPAG16, DCHS1, CCND2, COL6A3, ATP5MC2, CAAP1, TSFM, IGF1, CENPF, TBX3, NDN, NES, SLC16A1, NDRG3, MAGT1, SNRNP200, H1-10, FOCAD, EIF3K, UNC13B, RHOA, NDUFS4, SMAD4

Decreased expression (249):
BMP4, GPNMB, PLAAT3, GPR137B, VTCN1, GADD45A, AOC1, TIMM22, AREG, DKK1, HPGD, NT5E, HSPA2, HERPUD1, IPO13, H2BC5, KRT19, BIK, HSPA1A, CTSD, RXYLT1, BAMBI, FST, HTRA1, APOD,
PHLDA2, GPRC5A, MMP7, CALB1, AMIGO2, ADIRF, SCGB2A1, CRYAB, PLK2, FNDC3B, IGFBP6, PTK2B, MYO6, FIS1, ASS1, RAP2A, SCGB1D2, NDRG1, TMEM176B, BTG1, DSP, SCPEP1, RNASE1, RRS1, MBL2,
CX3CR1, REG1A, LGALS3, EFHD1, H1-2, H2BC12, ANXA1, SPOCK1, VAMP8, FTH1, TSPAN4, CTBP2, EYA2, MFAP5, MITF, SIK1, SWAP70, CA12, DIO1, MICAL2, BTF3P11, ZNHIT1, FOLR1, TACSTD2, RCAN1,
SERPINB2, EPHX1, EIF6, CAPG, TPST2, SGK1, PLAAT4, TPSAB1, GREM1, CEMIP, FXYD2, CST7, SYNE3, ADAM9, TMEM176A, HMOX1, NUPR1, HDAC9, MYOF, INPP4B, TRAPPC6A, SPON2, RGS10, RAI14, MT1E,
MLPH, PERP, PMP22, COTL1, EXOSC4, INHBA, C3, STC2, GAS6, TGFA, HGD, DDX3Y, HSPA6, DAB2, VAV3, AXL, BLNK, PLAU, PTGS2, RPS27L, ARHGAP29, ASRGL1, BBX, SAT1, MB,
THBS1, TP53I3, CLU, USP3, PDHX, MT1X, PFKFB3, CRELD2, ST3GAL5, FGF9, SIRPA, VCAM1, MFAP3L, DLX5, GGT1, STXBP2, IER5, LEFTY1, TOB1, CYBA, EMP3, CDKN1A, ALDH8A1, RRAS, PDCD4,
RHOC, PYCARD, RAP2B, ANXA4, MCTP1, H2AC6, DNAJB9, NNMT, CXCL8, ODC1, FXR1, MVP, CXCL5, ASPN, TUFT1, DRAM1, EEF1A2, SLC7A7, PLA1A, AMOTL2, S100A10, SMURF2, MYLIP, SCGB2A2, EIF1AY,
SULF1, HSPB1, CTNND1, ARL4C, SYNGR2, SPINK4, LAMB1, TIPARP, CDH1, FGF1, MET, RAB29, WARS1, EPS8L2, ARHGEF2, PXDC1, GALNT3, ISG20, NKG7, S100A8, VNN1, CITED2, RNF128, TST, PKN1,
CCNG2, HPGDS, RABAC1, RAB11FIP1, CCNA1, TESC, GLA, TPM2, SGCE, ANTKMT, TRIM8, NOTCH1, SLC30A1, CXCL14, NUAK1, BCL2L1, MT1G, EIF4E2, PLS3, EVI2A, LXN, METRN, MIR22HG, KRT18, CYP1B1,
ERBB4, DEPP1, KCNJ16, LGALS4, HABP2, STK26, DKFZP586I1420, KRT81, ACSL4, TPP2, IL1B, TNIK, GABRP, PIK3CA, WDR91, AMDHD2, DNAJB2, MT1F, CST1, DNAJC2, JCHAIN, CTSH, SDC1, PDP1
